Gene list: LRP8
Species: Homo sapiens
Database: Enrichr library LINCS L1000 CRISPR KO Consensus Sigs
Set type: genes differentially expressed after knockdown, knockout, mutation or overexpression of the named gene
Resource: https://maayanlab.cloud/sigcom-lincs/#/Download

Up-regulated or higher (250):
A2M, ABCG2, ABHD10, ACO1, ACOX2, ADA, ADAT1, ADM, AGTPBP1, AIDA, AKAP7, ALDH5A1, ALPL, ANP32A, APLP2, APMAP, APOBEC3G, AR, ASH2L, ATP6V0E2, BCL11A, BCL2, BEX1, BPHL, CA14,
CA9, CAMK2N1, CAND1, CCL5, CD2, CD200, CD3E, CD8A, CD8B, CDH1, CDH3, CES1, CIAO3, CNPY3, COCH, COL11A2, COMMD10, COPS7A, CPVL, CREBL2, CRLF1, CRYL1, CSGALNACT1, CST3, CST7,
CTNNB1, CTSW, CYP26A1, DCXR, DENND2D, DHDDS, DHFR, DHRS3, DHTKD1, DLGAP5, DNMT3B, DNTT, DSP, EIF3E, EIF4B, ELOVL6, ENO2, ENPP2, EPCAM, ETS1, FAM234B, FASN, FBN2, FCMR, FCN1,
FGFR3, FGL2, FLOT2, FOXE1, FXYD6, FYB1, FZD5, GALNT11, GCA, GCLC, GDF3, GINS1, GLB1L2, GLDC, GLG1, GLUL, GNA13, GNAQ, GNLY, GNPTAB, GPR183, GRB14, GSTT1, GTPBP8, GZMA,
GZMB, GZMH, GZMK, HILPDA, HLA-DQA1, HMGB1, HMGB3, HNRNPL, HOMER2, HOPX, HS3ST1, IFT52, IGSF1, IKBKE, IKZF1, IL16, IL2RB, IL2RG, IL7R, IPO5, ITIH2, JPT2, KCNJ15, KCNMB1, KIF5C,
KLRK1, KRT13, LGMN, LITAF, LMO3, LSR, LTA4H, LTF, LYN, MAGT1, MAOA, MAP2K5, MAP2K6, MCF2L, MCM6, MDFIC, MMP9, MS4A1, MYBL2, NCAPD3, NDRG1, NELL2, NKG7, NKX2-1, NMB,
NQO2, NR1H2, NRGN, NTS, NUCKS1, NUDT11, NVL, OGFOD3, OLFM1, OPHN1, P4HB, PAK1, PCP4, PCSK1N, PECR, PGAP3, PLOD2, POLE3, PON3, PPBP, PRF1, PRKDC, PRMT1, PSIP1, PTCH1,
PTGES3, RAB20, RAB25, RAB27A, RBMX, RETREG1, RFC3, RFC5, RHOB, RLN1, RNASE6, RNF130, RPL35, RPS5, RRAS2, RTN1, RUBCNL, S100B, SALL1, SCAMP1, SCD5, SCGB1A1, SCN3A, SDC1, SDC2,
SELENOP, SELENOW, SELL, SEPHS1, SERPINA1, SERPINA3, SFTPA2, SFTPB, SFTPC, SIDT1, SINHCAF, SLA, SLC27A5, SLC47A1, SLC5A6, SLC6A8, SNX10, SNX13, SPINK2, SPINT2, SPRR3, SV2A, SYK, SYNGR3, TAF9B,
TARP, TCEAL2, TCTN2, TENM1, TENT5C, TESC, TG, TKT, TMBIM6, TMC6, TMEM123, TMEM38B, TMT1A, TMX4, TOR1A, TP53, TREM1, TRIM13, TRMT2B, TSPOAP1, TUBB, TXNIP, VOPP1, WFDC2, YWHAE

Down-regulated or lower (243):
ACTA1, ADAMTS1, ADAMTS5, ADGRL4, ADIRF, AKR1B1, AKR1C3, AMOTL2, ANK2, ARHGAP29, ARHGEF2, ARL4A, ARMCX3, ASNS, ASS1, ATF3, ATP2A1, ATP2A2, BASP1, BCAR3, BST2, BTG1, BTG3, CA2, CAPN3,
CCL20, CCN2, CCND3, CD55, CDH11, CDKN1A, CDR2L, CEBPB, CFB, CHAC1, CHST15, CKM, CLIC5, CLTB, COL14A1, COL3A1, COL5A1, COL6A3, CPB1, CRABP2, CRYAB, CSRP1, CSRP3, CTH, CTSD,
CXCL1, CXCL10, CXCL2, CXCL3, CXCL6, CXCL8, CYB5R1, DACH1, DCN, DDR2, DEFB1, DHRS2, DLC1, DNAJA3, DNAJC12, DOCK9, DUSP7, ECM1, ELF4, EMP1, ENO3, EPHA2, EPS8L1, FABP4, FABP5,
FLG, FN1, FSTL1, G0S2, GADD45A, GAREM1, GAS1, GAS6, GATA6, GDF15, GJA1, GNG5, GRAMD2B, GULP1, HMOX1, HOXC6, HOXD1, HOXD3, HSPA1A, HTRA1, ID3, IFI27, IFI44, IFI44L, IFI6,
IFIT1, IFIT3, IFRD1, IGF1, IGFBP4, IL1B, IL1R1, IRF7, IRS1, ISG15, ITPRID2, KLC1, KLF10, KLF4, KLF5, KLHL41, KLK10, KLK11, KLK5, KLK6, KLK7, KRT14, KRT23, LAMA2, LIF,
LIMK2, LMNA, LMO2, LSM5, LSM8, LUM, LY96, LYPD1, MAGEA3, MAGEA6, MAP1LC3B, MARCKS, MB, MEIS1, MFAP4, MFAP5, MGLL, MID1IP1, MMP1, MOK, MT1E, MT1F, MT1G, MT1H, MT1HL1,
MT1M, MT1X, MT2A, MTUS1, MVP, MX1, MYBPC1, MYC, MYH2, MYL1, MYL2, MYOT, NAT1, NAV3, NNMT, NOTCH2NLA, NPC1, NRCAM, NUPR1, NXN, OSBPL1A, PCM1, PDGFC, PDGFD, PDGFRA,
PDLIM4, PDLIM5, PEG10, PELI1, PFKM, PI3, PLAAT3, PLAT, PLK2, POLD4, PRSS3, PTX3, RABGGTB, RFTN1, RHOBTB3, RNASE1, RND3, RTN2, S100A14, SCGB1D2, SCGB2A2, SCUBE2, SEMA3C, SERPINB2, SERPINB5,
SGCE, SGK1, SLC25A4, SLC2A10, SLC38A1, SLC7A11, SLN, SLPI, SMPX, SNAI2, SOX9, SPINK1, SPRY1, SRPX, SST, STC2, TAX1BP3, TBC1D8, TCEAL9, TENT5A, TFPI2, TIPARP, TM4SF1, TMEM100, TNNC1,
TNNC2, TNNI1, TNNI2, TNNT1, TRIM22, TRIM29, TSPAN8, TSPO, TTN, TUBA4A, TWIST1, VEGFC, WDR7, WIPI1, WT1, YAP1, ZDHHC6, ZNF706
